Gene set: BRD-K88625236_-666_HEPG2_6.0_h_10.0_um
Species: Homo sapiens
Database: Harmonizome dataset LINCS L1000 CMAP Signatures of Differentially Expressed Genes for Small Molecules
Set type: small molecule perturbation
Association: gene-small molecule associations by differential expression of gene following small molecule perturbation
Measurement: gene expression by L1000 assay

Increased expression (95):
1060P11.3 AKAP12 ALCAM ALDH1A3 ALOX5AP ANXA3 ARAP2 AREG ARHGEF2 ARPP19 ASNS ATF3 AZU1 BMP2 CA2 CAMK2N1 CCN2 CD9 CHI3L1 CHIC2 CHMP6 COL5A1 CXCL14 DDIT3 DDIT4
DKK1 DNAJB2 DOK5 DPEP1 DUSP6 EGR1 EGR2 F2RL1 F3 FBP1 FKBP14 FMO1 G0S2 GEM GPR37 GPRC5A H1-0 HBEGF HERPUD1 HOMER3 HOPX HOXB6 HSPA13 IER3 IGHM
IGKC IGL INHBA ISOC1 KLF10 KLF6 LPL MBOAT7 MFAP2 MME MYC NES NGRN NR4A1 PAWR PCK2 PDGFA PER1 PHLDA1 PHLDA2 PLBD1 PMP2 PNMA2 PON2 PPP1R13B
RABGAP1L RFTN1 RGS4 RUBCNL SELENOP SERPINE1 SLC2A3 SLC2A5 SLC7A11 SPATS2L SPOCK2 SPRY2 TCL1A TNFRSF10B TPBG TPD52 UPP1 WIPI1 ZBTB38 ZMIZ1

Decreased expression (53):
ABCB6, ACAN, AKR1C1, AKR1C2, AKR1C3, ALDH1A1, ANXA7, C1S, CCDC85B, CCNA2, CCNF, CD44, CDCA8, CFB, CLU, DPT, ENPP2, EPHX1, FASTKD5, FBLN1, FBXO9, FHL1, GNG11, H2AC25, HLA-DRA,
HOXC6, ITM2A, KCNMA1, KHDC4, LPAR6, LUC7L3, MAVS, PAPSS2, PID1, PLPP3, POLE2, POLR1C, POLR2L, PSMB8, PTPRM, RARRES1, RSRP1, S100A8, S100A9, SLC16A7, SORBS2, SYNGR1, TNFSF10, TOX3, TRIB2,
TSPAN4, TSPAN7, WNT5A
